Gene list: Ebolavirus(ZEBOV)_3day_Spleen_None_GSE57214
Species: Homo sapiens
Database: Harmonizome dataset GEO Signatures of Differentially Expressed Genes for Viral Infections
Study: GSE57214
Link: http://www.ncbi.nlm.nih.gov/geo/query/acc.cgi?acc=GSE57214
Set type: virus perturbation
Association: gene-virus associations by differential expression of gene following viral infection
Measurement: gene expression by microarray

Increased expression (300):
PDCD4, TPRG1L, PANK1, MEAF6, TAF5L, CHRNA3, PRKCI, ATXN7, NUAK1, BRF1, GPM6B, AKIRIN2, ST6GALNAC2, POLR2A, MAP3K4, DZIP1L, MAP2K6, PCYOX1, NSRP1, BRD3, GMCL1, CLDN23, ULK2, ATL3, PIP4K2A,
YY1, FGF13, KCTD12, CDKN2AIP, VAV2, HMCN1, TPRN, RDX, KANSL1, SPECC1L, EML3, ATG14, CD207, BAZ2A, MBTPS1, MED12, EFNB2, ZKSCAN5, TMEM106C, FHIP1B, BCOR, SPEN, NFIA, TIMP2, ZNF205,
HACL1, MSH2, CD300LG, GNAI2, PRDM16, PAWR, GDPD5, FAM117B, LRRC4C, EXTL3, ASAP2, SIN3A, TAF4, ETV5, TIE1, SYNPO2, PHF2, PLEKHA7, LDB1, ZNF282, ALDH16A1, LRRC14, ARHGDIB, FAM234A, ENTREP3,
HDHD5, TACC1, LPIN1, PDK2, CALCOCO1, MDK, IFT140, RTN4RL1, TCP11L2, FRYL, PRRC2B, MAT2B, PDZD8, LRP1, RIC8A, EGLN1, KCNE2, SAP30L, CYB5D1, CREBBP, ANGPTL7, UBR2, DYRK2, RASSF3, VPS41,
GPRIN3, MUM1, TBC1D9, BRAP, GDF10, CRAMP1, PIK3R1, MYO18A, CTCF, SMARCA2, EP300, ZNF574, ARL2BP, OLFML2A, OPLAH, IKZF1, CTNNA1, LGR4, RFC1, SLC46A3, TTYH3, C2orf42, JAM3, CDKN1B, AGMO,
RMND5A, KDM3B, PCDH15, BBS4, KDM2A, RNF145, NELL1, KDM4A, SKI, CHRM2, SEMA6D, MAGEH1, MSI2, CHD4, C2CD2, VCAM1, LMTK2, POC1B, SLC16A7, FYB2, PARVG, SUN1, TSPYL1, MTA3, BBS2,
RNF40, POC5, GTF3C1, BKGD, CREB1, PGRMC1, PDE6G, TRAPPC9, GPR34, WDR81, COLQ, IQSEC1, CREBL2, BCL7A, SCGB3A2, POGZ, CPE, TRIM68, CNPY4, ANKS1B, KAZALD1, NDFIP1, MRC1, CTSF, SPRED2,
SMARCC2, CRTC3, GNAS, STX5, OGFOD2, GALM, FANCM, NUMA1, SLC39A9, NEDD9, GSK3B, USP28, GATAD2B, SLC35B2, ARHGEF25, YPEL3, CECR2, ARFGEF2, NICN1, SNRK, HERC2, PAIP2, IRAG2, EEF2, XPR1,
BCL9L, MARVELD1, PKNOX1, CENPO, LMCD1, ACACB, HADHA, PURB, PINK1, GRAMD2A, DORIP1, ZNF274, GTF2IRD1, SIRT4, KHK, RFX1, ITGBL1, PRDM15, MAPK14, COQ10A, AGAP2, LIPT1, DENND1A, ZNF398, RALGAPB,
RBM27, RCN2, SIRT1, ANKZF1, RTN2, IKZF5, SBF1, HSD17B8, MXD4, KCNK3, PARK7, PAPSS1, ADCY3, SCAF11, CIC, GNA12, CR2, KLHL38, STK10, RNF38, PTDSS1, TINAG, FOXO4, GBA2, FBXL18,
ANAPC2, TACC2, DOCK8, SPNS3, SELENOP, IRF2BP2, SETD4, VAMP5, KIF13B, TAF1, CEP250, SPON2, IP6K1, CD96, IAH1, EIF4B, RXRA, TPPP, HTRA3, L3MBTL3, ABCA7, PIP4K2B, CCPG1, LIMK1, ZNRF2,
OR5P3, PDPR, JARID2, PHF3, SLC4A3, ARRDC3, DYRK1A, PPT2, CHD3, MPZL1, ADGRL1, ADAMTS17, SYNRG, MACO1, POLR3GL, ALG2, PTOV1, TTC38, SH3GLB2, IZUMO4, PPP6R2, QDPR, CYP27A1, LRP6, TOX

Decreased expression (300):
GBP2, UBR4, PUS7L, ANXA7, CDK18, NLRC5, PSMB9, PTPN1, SND1, TUBB6, BCAP31, LGALS1, SETDB2, SRPRA, MRPL53, CA13, TRIR, SUN5, LITAF, PARP14, ANKFY1, CASP4, UTP14A, CD63, SPARC,
HSD17B12, SFXN5, SLC18A1, GBP5, P3H1, PDE8B, SLC39A1, USP42, NPC2, PTGS2, SLC7A6, LOC728637, GBP4, SOD2, IL1RAPL1, CFB, SP110, TMEM219, IFITM3, TUBA8, MRPL54, SLFN13, FAP, NEK6, TAS2R13,
HERC6, TNFRSF1B, FARSB, TNFRSF12A, MMP14, DCDC2C, MFSD2A, RNF213, GLIPR2, SLC2A6, IL10, PSTPIP2, COPA, DERL1, SLC33A1, OR2V1, PSMB2, CYBB, TOR1AIP2, CSF1, ANXA2, DDX60, PRAM1, COX10, PSMD8,
ACOT7, PRKCD, TTC27, TNFRSF9, PUS7, HMOX2, PARP9, NSFL1C, HMGCR, SERPINE1, SPATC1, OR4B1, HAS2, PRELID3B, PTGIR, POLR1D, SDC4, TXNDC17, CCL13, SLC35B1, SBNO2, TRAFD1, RILPL2, PDCD1LG2, CLCN7,
TXNL4A, MMP20, TMEM59L, LRRC59, GADD45B, IFITM5, IFIT2, GBP7, MDM2, FYRD1, NSUN2, TMEM132D, CLPP, CCT2, ADAM8, ZBP1, GNB4, TTC1, PPP1R42, STAT1, OR5AP2, CNKSR1, SULF1, TARS1, PLAC8,
ISL2, PDIA6, GALNS, GBP6, STAT4, IRF1, TRIM6-TRIM34, DDX56, ASB9, EGR2, GPR31, NAA25, KCMF1, NECAP1, RPL12, YIPF5, CXCL2, GOT1, SLC39A14, PRR5L, AEN, PROCR, COQ3, TMEM106A, FNDC3A,
CACNB3, FAU, RPP38, PNPT1, MRRF, GTF2F2, CCDC146, B4GALT3, UTP4, NMI, RNF19B, GNAT1, TNIP1, PTAFR, SEMA4A, TEX55, EIF1AX, DDAH1, TAP1, NMD3, UXT, TM2D2, KARS1, CXCL10, TNF,
SH2D6, MCL1, RNH1, ADORA2A, STAT2, KAT2A, CCR1, SEC23IP, PLAU, PLK3, YWHAZ, AGFG1, LYRM1, GNPTAB, TMEM185A, LYPLA1, TARM1, STK40, HSPA9, MCF2L, ST6GALNAC4, CD274, TRUB2, SNAP23, HP,
HAS1, TLR2, SYCP2, DUSP13B, ARL8B, PLEKHO2, BBLN, CD14, KRT31, GCA, ARL1, TM4SF1, USP25, SLC25A20, IL15RA, SLC25A5, SLCO3A1, SPG21, SEC61A1, COPB2, CALR, IL1RAP, PRPS1, SDHB, CCL1,
PRPF31, HMGXB3, DDIT3, CLIP2, BMX, PSMD7, DHX58, IL1R2, SCIN, RPS19BP1, TLR7, TTC39C, CACNB2, TMBIM1, GEMIN5, STAT3, RPL10A, SLC25A33, PSMB4, TBC1D1, TIMM17A, TMEM209, FTSJ3, C1R, PPP5C,
S100A6, HEATR1, LSM6, RPP14, DNPEP, ERGIC1, MREG, MRPS27, UBE4B, MRPL30, ARHGAP26, NLRX1, NIPAL4, SRSF2, ALG12, CCNYL1, TMEM154, SEC23B, ARHGAP1, PRKCSH, ANXA4, ACOD1, CNGB3, SCFD2, DTX3L,
IFT20, RTN4IP1, BIRC2, ATP10A, NFKBIZ, NDUFV3, GMDS, P2RX4, CD164, GJA4, TFG, WDR1, FSTL1, PPIA, SLC26A5, PKM, DDX21, GFI1, ARHGEF10L, FXYD5, FPR2, PSMB10, FKBP10, GLIS1, DRAM1
